# PDCD2

Organism: Homo sapiens
Source: Harmonizome dataset CM4AI KOLF21J CRISPRi Gene Perturbation Atlas
Set type: gene perturbation
Association: gene-gene perturbation associations by differential expression of gene A following perturbation of gene B
Measurement: gene expression by RNA-seq

programmed cell death 2. This gene encodes a nuclear protein expressed in a variety of tissues. Expression of this gene has been shown to be repressed by B-cell CLL/lymphoma 6 (BCL6), a transcriptional repressor required for lymph node germinal center development, suggesting that BCL6 regulates apoptosis by its effects on this protein. Alternative splicing results in multiple transcript variants and pseudogenes have been identified on chromosomes 9 and 12. [provided by RefSeq, Dec 2010] (NCBI Entrez Gene Database, 5134)

Increased expression (232):
CFAP126, RAD21L1, DNAAF1, CCNI2, BCO1, TMPRSS11F, ABCA10, CACNA1I, TLR7, AGAP2, CCER2, LCN12, ROPN1L, IL1R1, C1orf87, IL36R, HHEX, MMP20, CYP2E1, VEGFD, TSSK6, PTH1R, C18orf63, IL22RA1, KNG1,
SCN2B, ADGRE1, SLC6A2, VCX2, SELPLG, COLEC10, XPNPEP2, SLC22A11, IL36G, IL12RB1, TMEM176A, MAGEA2, TNIP3, B3GALT2, DEFB124, IFIT1B, PSCA, APOBR, ATOH1, BMP5, CPLX4, GPR21, MACF1, PAX3, DNASE1L2,
MUC6, TM4SF1, TNK2, OR2B6, HORMAD2, CASP4, IL5RA, OR2AG2, SP6, PCDHA3, LOC124906010, TBC1D3L, APOBEC3H, SMPX, BDKRB1, TSPAN1, OR7D2, CSAG1, DYNAP, LTB, CEACAM6, PDF, FYB2, MINDY4B, CLEC20A,
H3C15, TBXT, ALDOB, TAS2R60, CSNK2A2IP, TAF9B, ZNF683, MOV10L1, CATSPERH, C1orf162, PTP4A1, LIX1, CLDN22, THPO, EDAR, NXPE1, IRF8, BHLHA9, MYH13, LRRC72, PTH, VCX3A, SAA1, NR0B1, EXOC3L4,
LSP1, BARHL1, SH3TC2, KLHL33, SLC11A1, SMYD1, PLA2G12B, TMEM150B, ZMYND15, NTSR2, DBX2, ALOX15B, NTN5, ADGRF1, DLX3, LRRC74A, APOL1, RHAG, TRPM8, RIBC1, TBX1, PLA2G4F, NIPAL4, CALHM1, MAB21L2,
BAHCC1, ANKRD66, ADORA3, POF1B, P2RY13, CATIP, CWH43, SPATA9, KCNK2, CCDC152, LRCOL1, CHRNA6, FOXP3, MAGEA10, C4BPA, PRR29, CFP, KCNU1, OR14A2, NLRP6, APOC2, SLC22A9, ICAM5, TMEM52B, GJC2,
CXCR6, LEP, VMO1, THEMIS, REG1A, RBBP8NL, FAIM2, TMEM156, SDSL, LMX1B, AMDHD1, LRRC24, PPP1R3G, SCG2, ANGPTL5, TMEM139, PTPN2, ZMYM2, HTR4, TRIM46, DNM3, OCA2, SMIM10L2A, RRP7A, ZNF569,
LYG1, PREPL, ST3GAL5, RPUSD2, FAM168A, BRD3OS, NOPCHAP1, QSER1, SULT1A2, TAFA2, SUMF1, MYOCOS, PCDHGA4, DNAJC19, CAMK2G, WFDC9, GSPT2, ZNF346, TEKTIP1, C5AR1, PLAC1, SLC5A11, TTC29, PTPN13, ZNF365,
TRIM59, CYP2C8, IRS2, WRN, NDST1, CADM2, VLDLR, SMYD3, SGMS2, SH3PXD2B, HTR1D, PIEZO1, PLEKHG4B, SRCIN1, KAT6B, EGLN3, TUBA1A, ADGRB3, LRRC37A2, UNC5D, JPH4, SYK, TRMT11, CTNNA3, ERO1A,
ZNF611, ADGRV1, LIMK1, AFF2, SLC5A10, ISOC2, ZNF761

Decreased expression (128):
H4C13, CLDN23, HFE, VEGFC, PTGS1, ANXA1, HSD3B7, MTTP, ACCS, SYTL3, JUN, SERPINE3, PLGLB1, CRB1, HPCAL4, FCRL5, HAS1, R3HDML, CPLX1, OVCH1, LVRN, B3GNT3, PTGER4, TLDC2, ARID5A,
ZBTB42, ADAMTSL2, CHTF8, SPATA32, C17orf113, PRR15, OSTN, OR2AT4, MUC19, CBX8, IGSF22, FEN1, FCGR2A, SLC25A34, MARK2, CLDN18, CCN3, EPOP, ANKRD42-DT, GABRQ, BCL2L10, SLC39A3, VCF2, AAK1, GRPR,
PATZ1, HEBP2, BNIP3, SAP30BP, AHI1, RNF19B, NALCN, EGR1, NUDCD3, ANO1, MEST, MYEF2, CCDC142, CFD, DHRS4L2, PARP2, CYLD, LRCH4, YAF2, CDK2AP1, ID1, CPEB1, SVIL, OSBPL7, MEX3C,
PTX3, PCDHA9, MCOLN3, LZTR1, ZNF18, TMEM233, HACD2, BCL3, POLR2E, PRCC, AGBL1, ANKLE1, NR1D1, PPIL4, ARK2C, EXOSC2, ETFDH, POLE2, RPSA2, PRPH2, H4C11, PRRT1, SLC1A2, DENND1C, EIF3CL,
TLR5, ILKAP, ZC3HAV1L, MRPL12, C14orf39, ECRG4, ADSS2, GSPT1, PIR, EMC4, RNF121, FADS2, MED16, ZSCAN30, H3C12, RPL3, ZFYVE21, ALG3, WDR76, TMEM120A, MTRFR, TMEM165, CACNG2, TMEM42, UGGT1,
CCDC30, SEC61B, CUTA
